Organism: Homo sapiens
Source: Enrichr library Proteomics Drug Atlas 2023
Set type: proteins whose abundance changes after treatment with a compound
Resource: https://www.nature.com/articles/s41587-022-01539-0

Up-regulated or higher (145):
CILP2, IGFBP6, SLC41A3, ELFN1, TPM3, FARP2, SDHAF3, TSKU, BRD7, KLHL25, FURIN, STEAP3, VDR, AZGP1, DAP, VSNL1, IGFBP2, KIAA0232, ZFHX2, SLC25A39, PRXL2A, TAF1B, CTSV, ZFPM1, HS3ST1,
ABHD3, OSTF1, ARHGEF40, ZNF197, MYCBP, KDF1, ATP6V1D, GTSF1, ZC3H14, CYTH2, COL12A1, ZNF445, COL18A1, CCND3, TENM2, MFGE8, BMPR2, FAM171A2, TGFB1I1, PES1, MTR, UBTD2, ADIRF, IL17RB, GID4,
TMC6, SBSN, MRPL12, KLK6, WDR90, MYBL2, DCTD, ZNF7, OSBP2, TMSB10, SCD, NUCB1, IP6K2, CTSL, APBA3, WNT10B, ARSD, SCG2, ELL3, PPM1H, MSH5, EIF4EBP2, DCLRE1C, MINDY2, CCHCR1,
DTX2, KCTD18, TFCP2L1, CLDN3, HS6ST1, NUDT8, TGFB1, RCAN3, SUCO, SS18, ZNF227, LTBP3, LSM3, ZNF624, ALKBH5, FAM219B, SPIN4, COMMD8, AIF1L, GALNS, JPT1, IFI30, CLU, CYP4F22, TPK1,
NDFIP1, SP140, AEN, LTBP1, TMOD2, TACSTD2, HMGCR, TET2, HS6ST2, ZNF780A, PXYLP1, PLEKHN1, PLEKHG6, ALPK1, FAM114A1, PACRGL, SERPING1, ERO1B, NEMP2, USP48, HYPK, PFDN6, SSX2IP, CAPN5, KYAT1,
SLC39A7, PSAP, CST6, ITGB3BP, ANKRD39, STK36, CD320, PFDN1, COX5B, TIMM10, NOTCH3, DNAJB5, PARPBP, MSANTD4, TNFRSF6B, SEC24D, BLOC1S3, VASN, FIS1, BHLHE40

Down-regulated or lower (147):
- INPP5J (inositol polyphosphate-5-phosphatase J)
- SPTBN5 (spectrin beta, non-erythrocytic 5)
- NFYA (nuclear transcription factor Y subunit alpha)
- PRG4 (proteoglycan 4)
- CELSR3 (cadherin EGF LAG seven-pass G-type receptor 3)
- YBX3 (Y-box binding protein 3)
- LRFN1 (leucine rich repeat and fibronectin type III domain containing 1)
- TEPSIN (TEPSIN adaptor related protein complex 4 accessory protein)
- SNCA (synuclein alpha)
- UBQLN2 (ubiquilin 2)
- ATF1 (activating transcription factor 1)
- NOMO1 (NODAL modulator 1)
- CDKN3 (cyclin dependent kinase inhibitor 3)
- GALNT5 (polypeptide N-acetylgalactosaminyltransferase 5)
- NFIB (nuclear factor I B)
- SERINC1 (serine incorporator 1)
- FRMD8 (FERM domain containing 8)
- COL6A3 (collagen type VI alpha 3 chain)
- GTPBP2 (GTP binding protein 2)
- INPP5E (inositol polyphosphate-5-phosphatase E)
- HSCB (HscB mitochondrial iron-sulfur cluster cochaperone)
- LRFN3 (leucine rich repeat and fibronectin type III domain containing 3)
- DOP1A (DOP1 leucine zipper like protein A)
- SERBP1 (SERPINE1 mRNA binding protein 1)
- CCAR2 (cell cycle and apoptosis regulator 2)
- H3-3A (H3.3 histone A)
- KDM5B (lysine demethylase 5B)
- NOL12 (nucleolar protein 12)
- SRCIN1 (SRC kinase signaling inhibitor 1)
- CDCA4 (cell division cycle associated 4)
- MED29 (mediator complex subunit 29)
- DNAH8 (dynein axonemal heavy chain 8)
- NADK (NAD kinase)
- PLEKHH2 (pleckstrin homology, MyTH4 and FERM domain containing H2)
- CLNS1A (chloride nucleotide-sensitive channel 1A)
- GXYLT1 (glucoside xylosyltransferase 1)
- PAQR7 (progestin and adipoQ receptor family member 7)
- BRWD3 (bromodomain and WD repeat domain containing 3)
- ZNF317 (zinc finger protein 317)
- ARID3B (AT-rich interaction domain 3B)
- CETN1 (centrin 1)
- SF3B5 (splicing factor 3b subunit 5)
- VIM (vimentin)
- RNASE4 (ribonuclease A family member 4)
- DENND3 (DENN domain containing 3)
- ANKRD13B (ankyrin repeat domain 13B)
- ABTB2 (ankyrin repeat and BTB domain containing 2)
- RFFL (ring finger and FYVE like domain containing E3 ubiquitin protein ligase)
- PPP4R4 (protein phosphatase 4 regulatory subunit 4)
- THEMIS2 (thymocyte selection associated family member 2)
- KLF4 (KLF transcription factor 4)
- ETAA1 (ETAA1 activator of ATR kinase)
- PISD (phosphatidylserine decarboxylase)
- ALDH8A1 (aldehyde dehydrogenase 8 family member A1)
- ARL8A (ARF like GTPase 8A)
- ABHD10 (abhydrolase domain containing 10, depalmitoylase)
- STARD13 (StAR related lipid transfer domain containing 13)
- PCSK5 (proprotein convertase subtilisin/kexin type 5)
- DST (dystonin)
- POLR1D (RNA polymerase I and III subunit D)
- ATPAF2 (ATP synthase mitochondrial F1 complex assembly factor 2)
- SLC7A6 (solute carrier family 7 member 6)
- HMBOX1 (homeobox containing 1)
- SNX21 (sorting nexin family member 21)
- TCEAL8 (transcription elongation factor A like 8)
- GPHRA (golgi pH regulator A)
- YIPF6 (Yip1 domain family member 6)
- TUB (TUB bipartite transcription factor)
- SH3RF2 (SH3 domain containing ring finger 2)
- CFAP58 (cilia and flagella associated protein 58)
- RIC8B (RIC8 guanine nucleotide exchange factor B)
- RNF7 (ring finger protein 7)
- GRAMD4 (GRAM domain containing 4)
- NEIL1 (nei like DNA glycosylase 1)
- TTLL4 (tubulin tyrosine ligase like 4)
- SH3YL1 (SH3 and SYLF domain containing 1)
- CLIP4 (CAP-Gly domain containing linker protein family member 4)
- MAFF (MAF bZIP transcription factor F)
- TRNP1 (TMF1 regulated nuclear protein 1)
- ACOT8 (acyl-CoA thioesterase 8)
- CHCHD4 (coiled-coil-helix-coiled-coil-helix domain containing 4)
- TRMT2B (tRNA methyltransferase 2B)
- TP73 (tumor protein p73)
- NRP1 (neuropilin 1)
- ZNF436 (zinc finger protein 436)
- ZNF92 (zinc finger protein 92)
- BRD10 (bromodomain containing 10)
- CPA4 (carboxypeptidase A4)
- GFOD2 (Gfo/Idh/MocA-like oxidoreductase domain containing 2)
- ZNF593 (zinc finger protein 593)
- CTNNAL1 (catenin alpha like 1)
- SRSF8 (serine and arginine rich splicing factor 8)
- POTEE (POTE ankyrin domain family member E)
- PLPP2 (phospholipid phosphatase 2)
- SIGIRR (single Ig and TIR domain containing)
- PRAME (PRAME nuclear receptor transcriptional regulator)
- BHLHA15 (basic helix-loop-helix family member a15)
- PSMB9 (proteasome 20S subunit beta 9)
- RELCH (RAB11 binding and LisH domain, coiled-coil and HEAT repeat containing)
- EPHA4 (EPH receptor A4)
- ARNT2 (aryl hydrocarbon receptor nuclear translocator 2)
- DNAH5 (dynein axonemal heavy chain 5)
- C2CD3 (C2 domain containing 3 centriole elongation regulator)
- CMPK2 (cytidine/uridine monophosphate kinase 2)
- ELAC1 (elaC ribonuclease Z 1)
- MDP1 (magnesium dependent phosphatase 1)
- CCDC85B (coiled-coil domain containing 85B)
- LAMA2 (laminin subunit alpha 2)
- TTYH2 (tweety family member 2)
- TSC22D2 (TSC22 domain family member 2)
- ARGLU1 (arginine and glutamate rich 1)
- RGPD2 (RANBP2 like and GRIP domain containing 2)
- RUNDC1 (RUN domain containing 1)
- ZKSCAN8 (zinc finger with KRAB and SCAN domains 8)
- RFXAP (regulatory factor X associated protein)
- NXT1 (nuclear transport factor 2 like export factor 1)
- GPN3 (GPN-loop GTPase 3)
- DDX49 (DEAD-box helicase 49)
- RALGAPA2 (Ral GTPase activating protein catalytic subunit alpha 2)
- IFFO2 (intermediate filament family orphan 2)
- ISG20 (interferon stimulated exonuclease gene 20)
- PTMA (prothymosin alpha)
- MTRF1 (mitochondrial translation release factor 1)
- GPATCH2L (G-patch domain containing 2 like)
- RHBDD1 (rhomboid domain containing 1)
- CBFA2T2 (CBFA2/RUNX1 partner transcriptional co-repressor 2)
- HERPUD1 (homocysteine inducible ER protein with ubiquitin like domain 1)
- PSMB3 (proteasome 20S subunit beta 3)
- CCNC (cyclin C)
- CCDC9B (coiled-coil domain containing 9B)
- INHBA (inhibin subunit beta A)
- FZD3 (frizzled class receptor 3)
- NR1D2 (nuclear receptor subfamily 1 group D member 2)
- SLC6A17 (solute carrier family 6 member 17)
- HIPK1 (homeodomain interacting protein kinase 1)
- SCLT1 (sodium channel and clathrin linker 1)
- MKS1 (MKS transition zone complex subunit 1)
- C5 (complement C5)
- TMEM62 (transmembrane protein 62)
- COX15 (cytochrome c oxidase assembly factor COX15)
- TMEM39B (transmembrane protein 39B)
- DNA2 (DNA replication helicase/nuclease 2)
- TEAD2 (TEA domain transcription factor 2)
- LRR1 (leucine rich repeat protein 1)
- LRP11 (LDL receptor related protein 11)
- PARP16 (poly(ADP-ribose) polymerase family member 16)
- KMT2B (lysine methyltransferase 2B)

Gene set: DPP-IV-IN-2
